Organism: Homo sapiens
Source: Harmonizome dataset LINCS L1000 CMAP Signatures of Differentially Expressed Genes for Small Molecules
Set type: small molecule perturbation
Association: gene-small molecule associations by differential expression of gene following small molecule perturbation
Measurement: gene expression by L1000 assay

Increased expression (43):
1060P11.3, AARS1, ADAMDEC1, ANXA5, ARF4, ASNS, ATXN1, CALU, CREB3L2, CYP1B1, DMBT1, DNAJB9, EIF2AK3, EIF4EBP1, FHL1, GFPT1, HS3ST2, KDELR2, KDELR3, MFAP5, MGST3, MTHFD2, NEAT1, PCK2, PDE4DIP,
PLPP3, RCAN1, RNASE4, SCRG1, SEC24D, SERPINF1, SFRP1, SLC35B1, SLC38A1, SYNE3, TFF1, TFF3, TPBG, TPSAB1, TSPAN7, WIPI1, XBP1, XPOT

Decreased expression (7):
CD93 CYP4B1 HSPA1A ISG15 KRT23 PCCB STEAP1

Set: BRD-U08759356_EI-346_VCAP_6.0_h_10.0_um
